Gene set: BRD-A13133631_FLUOROMETHOLONE_VCAP_24.0_h_10.0_um
Species: Homo sapiens
Database: Harmonizome dataset LINCS L1000 CMAP Signatures of Differentially Expressed Genes for Small Molecules
Set type: small molecule perturbation
Association: gene-small molecule associations by differential expression of gene following small molecule perturbation
Measurement: gene expression by L1000 assay

Increased expression (20):
- 1060P11.3
- AGR2 (anterior gradient 2, protein disulphide isomerase family member)
- COL9A3 (collagen type IX alpha 3 chain)
- CTSC (cathepsin C)
- CYB5A (cytochrome b5 type A)
- DAG1 (dystroglycan 1)
- GLRX (glutaredoxin)
- HOMER2 (homer scaffold protein 2)
- IGHD (immunoglobulin heavy constant delta)
- IGHM (immunoglobulin heavy constant mu)
- MUC5B (mucin 5B, oligomeric mucus/gel-forming)
- NFKBIA (NFKB inhibitor alpha)
- P4HB (prolyl 4-hydroxylase subunit beta)
- RAB4A (RAB4A, member RAS oncogene family)
- RETREG1 (reticulophagy regulator 1)
- S100P (S100 calcium binding protein P)
- SEL1L3 (SEL1L family member 3)
- TFF1 (trefoil factor 1)
- TFF3 (trefoil factor 3)
- TPD52 (tumor protein D52)

Decreased expression (17):
- NMU (neuromedin U)
- TNS1 (tensin 1)
- PDE4B (phosphodiesterase 4B)
- CCNB2 (cyclin B2)
- PTTG1 (PTTG1 regulator of sister chromatid separation, securin)
- KIF14 (kinesin family member 14)
- NT5E (5'-nucleotidase ecto)
- AEBP1 (AE binding protein 1)
- SMYD3 (SET and MYND domain containing 3)
- OGN (osteoglycin)
- TFPI (tissue factor pathway inhibitor)
- MN1 (MN1 proto-oncogene, transcriptional regulator)
- TSPYL5 (TSPY like 5)
- HOXC6 (homeobox C6)
- ADH1B (alcohol dehydrogenase 1B (class I), beta polypeptide)
- KRT15 (keratin 15)
- LXN (latexin)
